Set: CRCGN014_HEPG2_24H:N21
Species: Homo sapiens
Database: Harmonizome dataset Carcinogenome Chemical Perturbation Carcinogenicity Signatures
Description: disodium 2-({4-[ethyl(3-sulfonatobenzyl)amino]phenyl}{4-[ethyl(3-sulfonatobenzyl)iminio]-2,5-cyclohexadien-1-ylidene}methyl)benzenesulfonate 20.68 um perturbation at 24 h in HEPG2 (Carcinogenome)
Set type: small molecule perturbation
Association: gene-small molecule perturbation associations by differential expression of gene following small molecule perturbation
Measurement: gene expression by L1000 assay

Increased expression (11):
- MAP3K4 (mitogen-activated protein kinase kinase kinase 4)
- CHN1 (chimerin 1)
- FZD7 (frizzled class receptor 7)
- VGLL4 (vestigial like family member 4)
- TXNL4B (thioredoxin like 4B)
- KIF20A (kinesin family member 20A)
- LCN2 (lipocalin 2)
- HLA-DRA (major histocompatibility complex, class II, DR alpha)
- NOSIP (nitric oxide synthase interacting protein)
- BIRC2 (baculoviral IAP repeat containing 2)
- RAB21 (RAB21, member RAS oncogene family)

Decreased expression (14):
LDHD, DNAJA3, PCNA, HMGCS1, CNDP2, GNAS, YME1L1, RPS5, TLR4, HMG20B, PDHX, DUSP13A, RPS6KA1, TM9SF2
